Set: LJP009 HEPG2 24H-JWE-035-10
Species: Homo sapiens
Database: Enrichr library LINCS L1000 Chem Pert
Set type: genes differentially expressed after treatment with a drug or compound
Resource: https://clue.io/

Up-regulated or higher (124):
- ABHD4 (abhydrolase domain containing 4, N-acyl phospholipase B)
- ACSL3 (acyl-CoA synthetase long chain family member 3)
- ADIPOR2 (adiponectin receptor 2)
- ALDOC (aldolase, fructose-bisphosphate C)
- APOE (apolipoprotein E)
- ASAH1 (N-acylsphingosine amidohydrolase 1)
- ATP9A (ATPase phospholipid transporting 9A)
- BAZ2B (bromodomain adjacent to zinc finger domain 2B)
- BNIP3L (BCL2 interacting protein 3 like)
- CCDC92 (coiled-coil domain containing 92)
- CCNG2 (cyclin G2)
- CCPG1 (cell cycle progression 1)
- CD9 (CD9 molecule)
- CHMP1B (charged multivesicular body protein 1B)
- CIRBP (cold inducible RNA binding protein)
- CITED2 (Cbp/p300 interacting transactivator with ED-rich tail 2)
- CLDN3 (claudin 3)
- CSGALNACT1 (chondroitin sulfate N-acetylgalactosaminyltransferase 1)
- CTSA (cathepsin A)
- CUX1 (cut like homeobox 1)
- CYBA (cytochrome b-245 alpha chain)
- DBN1 (drebrin 1)
- DDAH1 (dimethylarginine dimethylaminohydrolase 1)
- DDIT4 (DNA damage inducible transcript 4)
- DDX3Y (DEAD-box helicase 3 Y-linked)
- DEPP1 (DEPP autophagy regulator 1)
- DNAJC6 (DnaJ heat shock protein family (Hsp40) member C6)
- DUSP6 (dual specificity phosphatase 6)
- EFNB2 (ephrin B2)
- EGR1 (early growth response 1)
- EIF1AY (eukaryotic translation initiation factor 1A Y-linked)
- ERBB3 (erb-b2 receptor tyrosine kinase 3)
- ETV5 (ETS variant transcription factor 5)
- EZR (ezrin)
- FAM50A (family with sequence similarity 50 member A)
- FDFT1 (farnesyl-diphosphate farnesyltransferase 1)
- FOLR1 (folate receptor alpha)
- FOXO3 (forkhead box O3)
- G0S2 (G0/G1 switch 2)
- G6PD (glucose-6-phosphate dehydrogenase)
- GABARAPL1 (GABA type A receptor associated protein like 1)
- GALC (galactosylceramidase)
- GLS (glutaminase)
- GNB5 (G protein subunit beta 5)
- GNS (glucosamine (N-acetyl)-6-sulfatase)
- GOLGA8H (golgin A8 family member H)
- H2AC6 (H2A clustered histone 6)
- H2BC21 (H2B clustered histone 21)
- H2BC5 (H2B clustered histone 5)
- HBP1 (HMG-box transcription factor 1)
- HMG20B (high mobility group 20B)
- HMGCR (3-hydroxy-3-methylglutaryl-CoA reductase)
- HMGCS1 (3-hydroxy-3-methylglutaryl-CoA synthase 1)
- IDI1 (isopentenyl-diphosphate delta isomerase 1)
- IFI6 (interferon alpha inducible protein 6)
- IGF1R (insulin like growth factor 1 receptor)
- IRS2 (insulin receptor substrate 2)
- KDM3A (lysine demethylase 3A)
- KDM4B (lysine demethylase 4B)
- KDM5D (lysine demethylase 5D)
- KLHL24 (kelch like family member 24)
- LAMP2 (lysosome associated membrane protein 2)
- LDOC1 (LDOC1 regulator of NFKB signaling)
- LGMN (legumain)
- LIMCH1 (LIM and calponin homology domains 1)
- LRP10 (LDL receptor related protein 10)
- LRPAP1 (LDL receptor related protein associated protein 1)
- LSS (lanosterol synthase)
- MAP1B (microtubule associated protein 1B)
- MAP1LC3B (microtubule associated protein 1 light chain 3 beta)
- MAPT (microtubule associated protein tau)
- MARCKS (myristoylated alanine rich protein kinase C substrate)
- ME1 (malic enzyme 1)
- MME (membrane metalloendopeptidase)
- MMP7 (matrix metallopeptidase 7)
- MSMO1 (methylsterol monooxygenase 1)
- MXI1 (MAX interactor 1, dimerization protein)
- MYO6 (myosin VI)
- NEAT1 (nuclear paraspeckle assembly transcript 1)
- NPC1 (NPC intracellular cholesterol transporter 1)
- NQO1 (NAD(P)H quinone dehydrogenase 1)
- PAN2 (poly(A) specific ribonuclease subunit PAN2)
- PDZK1IP1 (PDZK1 interacting protein 1)
- PLAAT3 (phospholipase A and acyltransferase 3)
- PLXND1 (plexin D1)
- PRKAR2B (protein kinase cAMP-dependent type II regulatory subunit beta)
- PRKD1 (protein kinase D1)
- PROM1 (prominin 1)
- QPCT (glutaminyl-peptide cyclotransferase)
- RARRES1 (retinoic acid receptor responder 1)
- RHOQ (ras homolog family member Q)
- RRAGC (Ras related GTP binding C)
- RRAGD (Ras related GTP binding D)
- SC5D (sterol-C5-desaturase)
- SCD (stearoyl-CoA desaturase)
- SGK1 (serum/glucocorticoid regulated kinase 1)
- SH3BGRL (SH3 domain binding glutamate rich protein like)
- SKAP2 (src kinase associated phosphoprotein 2)
- SLC16A6 (solute carrier family 16 member 6)
- SNHG32 (small nucleolar RNA host gene 32)
- SQSTM1 (sequestosome 1)
- STC2 (stanniocalcin 2)
- STK39 (serine/threonine kinase 39)
- STUB1 (STIP1 homology and U-box containing protein 1)
- STXBP1 (syntaxin binding protein 1)
- SULT1C2 (sulfotransferase family 1C member 2)
- TAX1BP1 (Tax1 binding protein 1)
- TBL1X (transducin beta like 1 X-linked)
- TCN1 (transcobalamin 1)
- TFPI (tissue factor pathway inhibitor)
- TM7SF2 (transmembrane 7 superfamily member 2)
- TNFRSF21 (TNF receptor superfamily member 21)
- TNIP1 (TNFAIP3 interacting protein 1)
- TPP1 (tripeptidyl peptidase 1)
- TUBA1A (tubulin alpha 1a)
- TXNIP (thioredoxin interacting protein)
- TXNRD1 (thioredoxin reductase 1)
- UCHL1 (ubiquitin C-terminal hydrolase L1)
- VAT1 (vesicle amine transport 1)
- WIPI1 (WD repeat domain, phosphoinositide interacting 1)
- WSB1 (WD repeat and SOCS box containing 1)
- YPEL5 (yippee like 5)
- ZMAT3 (zinc finger matrin-type 3)
- ZNF91 (zinc finger protein 91)

Down-regulated or lower (122):
ADH1B, ADH1C, ADIRF, AHSG, ALDH1A3, APOA2, APOB, APOH, ARHGAP15, ARHGDIB, ASGR2, ASPN, BDH1, C1R, CA9, CADM1, CALB1, CALD1, CALR, CCNA2, CDC25A, CDC6, CDK1, CEP55, CFH,
CLU, CMAHP, COL6A1, CPB2, CXCL10, CXCL14, DDX39A, DLK1, DMD, DPT, DPYD, DUT, EFEMP1, EIF1AX, ELP1, EPB41L4B, EREG, ETS2, F3, FABP5, FASTKD3, FBLN1, FEN1, FOSL1, FST,
GALNT3, GBP1, GCH1, GINS1, GINS2, GRWD1, ICAM3, ID1, IFI16, IFRD2, IGFBP2, IGFBP7, IL1R1, ILF2, ITM2A, KIT, KRT17, LEF1, LIG1, LMNB1, LMO4, LUM, MAD2L1, MAL, MCAM,
MCM4, MCM5, ME2, MELK, MKI67, MPZL2, MRPL39, NUSAP1, NXT1, OIP5, PBK, PHLDA1, PLA2G2A, PLK1, POLE2, PROS1, PSMB8, RAD23B, RFC3, S100A4, S100A6, SDF2L1, SELENOW, SERPINA7, SERPIND1,
SERPINE1, SERPINF1, SERPING1, SKP2, SLC5A6, SPP1, SPRR1A, SPRR3, STAB1, STEAP1, STEAP3, TFR2, TMEM109, TMPO, TRIM14, TRIP13, TSPAN4, TTR, UBE2C, XIST, YWHAE, ZWINT
